Organism: Homo sapiens
Source: Enrichr library L1000 Kinase and GPCR Perturbations
Set type: genes differentially expressed after knockdown, knockout, mutation or overexpression of the named gene
Resource: https://clue.io/

Up-regulated or higher (300):
TRIM46 UNC5C CCKAR CDC14A PHF2 GFOD2 GLRA2 GOLGA8G ZBTB7A SYNGR4 MTNR1A RARA ZNF419 DTX3 GUCY2F ZNF358 PPIA RNF40 TMLHE QSER1 CHRNE LIMK1 CCR8 GSK3A FLJ21369
INTS3 CELA2B CRYBA2 SLC22A13 EEF1AKMT2 FXN CCDC93 KCNK13 ANGEL2 PFN1 FAM182B H4C5 LATS1 LRRC40 LLPH ZNF614 BOK DGKQ OR7E24 FER1L4 LOC145678 SLITRK3 ASMT ZNF550 CBFA2T2
KIF26B SLC14A2 ZNF484 TMOD2 RBM26 QKI SLC25A22 KRT35 PTGS2 KCNA2 CYP2A7P1 HSPBAP1 SIKE1 SYT12 PREX2 VPS50 MT3 LZTS1 LBX1 KCNG1 RS1 HLCS SURF1 PNMA2 IL1B
BACE2 SPATA1 CNTNAP3B EPM2A BTRC PHKG1 MUSK OR2H2 BRSK2 SUGCT ZNF391 GRIN2B EPN2 TUBGCP5 ZNF132 IGF2-AS NOVA2 IL17A SH2D3C GNAO1 ZNF460 SLC5A4 RNASEH1 IFNA6 ADAMTSL2
RASSF8 CDH15 TRAPPC10 ZSCAN12 CACNA1C SUPT7L NXPH4 GLRA1 ST20 RBPJL SPICE1 SOX21 IKZF1 HOXD9 URB1 TPSG1 IL5 MOCS1 TP73 GTPBP1 ADAM22 NPY2R KCNK7 ZNF117 ADAMTS7
LRRN2 KCNV1 NOL10 SSTR2 ENTREP2 TBKBP1 PCDHB1 ZNF549 OR2B6 GRIN1 CCDC40 TAF9B DDX19A ACHE ATP4A IFT54 ZNF764 ANKRD13C-DT DLGAP4 VOPP1 MAGOH GRIK1 TNFRSF4 GOLGA6A WSCD1
ASMTL-AS1 LOC100287590 ELAC1 PACS1 PLA2G5 CASP10 VPS53 RANBP10 LINC03124 PHC3 RIF1 TMEM140 RENBP ACSBG1 CYRIB ZZEF1 TNKS LOC257152 RPL30 ZNF154 LAMA1 SIPA1L3 KLF12 PDGFB RRN3P1
HRH2 ARSF EFHC2 FEV TRIM3 N4BP2L2-IT2 MTRF1L H2AC15 ARC TMEM242 KANK3 GRM4 RFX3 CDK5R1 SIRT4 RGS6 NRG1 PCDHGA3 STEEP1 SPRED2 TNR RASGRF1 PPARD IFT140 TAF11
RRN3 CSNK1D OCLM TAPT1 USH2A SMCHD1 TAF2 PRO2964 RNF113A GAGE1 POU2F1 SCRN3 TMEM183A CNNM4 GABRB3 DCAF13 DCAKD MTHFSD SIGLEC8 ID2B MKLN1 ULBP1 ADCYAP1R1 MTMR10 HMHB1
GNL3LP1 WNT6 PDE6H PHF14 MRPL44 OR2F1 ZFP2 PTK2B ZBP1 JPH2 RYK PRX ETFB TBX6 ECE2 KIF2A HLA-DRB6 KRT19P2 SYP DNAJC4 SNCA AP3B2 METTL22 IGFBP3 NEUROD2
CCDC82 SLC9A2 IST1 RIMS2 POFUT2 DISC1 MSL3 PDC CACNA1G PIK3R4 KCND1 CYP2U1 HDGFL3 SUMO1 LAMB4 ALX3 P2RX6 ADGRB2 ZER1 TP53I11 PTGDR ASIP KLHL20 ZNF23 LOXL1
CRX MEGF8 ADAT1 FUBP3 PPFIA3 CPNE7 MYF5 HESX1 RALYL GRM5 PRR14L IL2 LOC220077 SP2 IDUA GPR173 KIAA0087 PDE4A ADORA1 NPHP4 SLC45A2 DNAH17 ANP32A-IT1 ANKMY1 LINC00260

Down-regulated or lower (300):
ABCB8, ABCF2, ABRAXAS2, ADAM18, ADCY10, AKAP3, AP3B1, AP5S1, APAF1, ARIH2, ARL1, ARMC7, ASB9, ATP2B3, AUNIP, AURKC, BCCIP, BICDL1, BLTP3B, BORCS6, BRD8, C10orf95, CA5B, CACNA2D3, CAPN10,
CAPN11, CBL, CCDC134, CCHCR1, CCIN, CCNO, CD101, CD300C, CDC25A, CDC25C, CDK5RAP2, CDS1, CENPI, CEP250, CHAT, CLCN1, CMKLR1, CNGB3, COPA, CPED1, CRHR2, CRY2, CRYBA1, CRYBB2, CRYGB,
CSNK1G1, CTAGE1, CTNNA1, CYB561D2, CYLC1, CYLC2, CYP2A13, DCAF4, DIAPH2-AS1, DKFZP434C153, DKKL1, DMAC2L, DMC1, DNAJB12, DTX2, DUS2, DUSP7, EEF1G, EFCAB11, EMSY, ENTREP3, ERC2-IT1, ERN2, EXOG, FAAH,
FABP2, FAM90A1, FBXO22, FBXO24, FKBP15, FOXN1, FRMD8, FZR1, GABRA3, GHR, GIN1, GLRX3, GP6, H4C6, HFE, HLA-DOA, HMG20B, HNF1A, HNRNPA3P1, HNRNPDL, HOXB3, HROB, HTR1D, HTR6, IBTK,
ICMT, IFNA10, IFNA21, IKZF4, IL11, INCENP, INO80D, ITPK1, ITSN1, JAK3, JMJD4, KCNAB2, KCNK15, KCTD20, KIAA0509, KIAA0586, KIF24, KMT2A, KNL1, KRIT1, KRT83, KRTAP5-9, LDLR, LGALS1, LILRA1,
LIMD1, LINC01558, LMAN2, LOC440792, LRAT, LRRC75B, LYZL6, MAFK, MAG, MAGEC2, MAML3, MAP2K5, MAT2A, MBL1P, MBTPS1, MCMBP, MED18, MGAT5, MIA2, MLLT10, MLNR, MPL, MRE11, MRM1, MTHFR,
MTNAP1, NAA80, NDUFB7, NECTIN1, NEK1, NEUROG3, NFX1, NIN, NOD2, NOL12, NOX5, NPAS2, NR4A1, NSMCE4A, NUCB2, OAZ3, OGFR, OR7A17, OR7E19P, ORC3, P2RX2, PAPPA, PART1, PBOV1, PBRM1,
PCMT1, PDCD11, PIN1P1, PITX3, PIWIL1, PLK4, POLDIP3, POLG, POLR3B, PPEF2, PPM1G, PPP2R1B, PPP2R5D, PRDM4, PRDM5, PRKAG2, PRKN, PRSS22, PSMB5, PSMD9, PTBP3, PTGDR2, PTPRJ, PUS7L, QPCTL,
RAD50, RAD51, RBBP9, RECQL5, REM1, RGR, RHPN1-AS1, RITA1, RMND5B, RNF8, RPL10, RPL19, RPL23A, RPL31, RPL34, RPL37, RPL39, RPL4, RPL41, RPL6, RPLP0, RPLP1, RPS12, RPS13, RPS14,
RPS15, RPS18, RPS19, RPS25, RPS27A, RPS28, RPS29, RPS3, RPSA, RSU1, RYR2, S100A4, S100A5, S1PR4, SAP30, SDK2, SERGEF, SFRP5, SFSWAP, SH2D4A, SH3PXD2A, SH3TC2, SHOX, SIK2, SIK3,
SIL1, SLC24A1, SLC25A28, SLC35C1, SLC35F6, SLC49A3, SLC5A2, SLK, SNED1, SPACA1, SPAG11A, SPAG7, SPART, SPDEF, STARD8, SYDE1, TAAR5, TFCP2, TMEM109, TMEM63A, TOP3A, TOX4, TP53BP2, TP53TG5, TRAIP,
TRGV5, TRIM17, TRIM48, TRMO, TRPM8, TULP2, TXNRD2, UBC, UBE4B, UBOX5, UCP3, USO1, VIPR2, VN1R1, VPS13D, VPS16, WAPL, WASHC4, WRAP53, YIF1B, YY2, ZBTB35, ZNF197, ZNF467, ZNF710

Gene set: NR2C2 knockdown 96h HEPG2
